Organism: Homo sapiens
Source: Harmonizome dataset NIBR DRUG-seq U2OS MoA Box Gene Expression Profiles
Set type: drug perturbation
Association: gene-drug perturbation associations by differential expression of gene following drug perturbation
Measurement: gene expression by RNA-seq

Increased expression (2):
GAPDH M6PR

Decreased expression (1):
- WHAMM (WASP homolog associated with actin, golgi membranes and microtubules)

Set: OE-75-WF43_0.1uM
Dose=0.1uM, 8-(2-(3,5-Dimethylpiperazin-1-yl)-4- targeting EED (Novartis, 139346228)
Link: https://pubchem.ncbi.nlm.nih.gov/compound/139346228
